Gene list: CPC002 VCAP 6H-formoterol hemifumarate-10.0
Species: Homo sapiens
Database: Enrichr library LINCS L1000 Chem Pert
Set type: genes differentially expressed after treatment with a drug or compound
Resource: https://clue.io/

Up-regulated or higher (17):
- HTATSF1 (HIV-1 Tat specific factor 1)
- ARHGAP22 (Rho GTPase activating protein 22)
- TCP10L3 (t-complex 10 like 3 (pseudogene))
- CCR1 (C-C motif chemokine receptor 1)
- EIF4ENIF1 (eukaryotic translation initiation factor 4E nuclear import factor 1)
- CACNA1I (calcium voltage-gated channel subunit alpha1 I)
- MAOB (monoamine oxidase B)
- CREB1 (cAMP responsive element binding protein 1)
- ALMS1 (ALMS1 centrosome and basal body associated protein)
- ABCA6 (ATP binding cassette subfamily A member 6)
- NABP1 (nucleic acid binding protein 1)
- ARHGAP19 (Rho GTPase activating protein 19)
- EPB41L1 (erythrocyte membrane protein band 4.1 like 1)
- CDK10 (cyclin dependent kinase 10)
- BMP7 (bone morphogenetic protein 7)
- CACNG4 (calcium voltage-gated channel auxiliary subunit gamma 4)
- ABCA5 (ATP binding cassette subfamily A member 5)

Down-regulated or lower (43):
- ABR (ABR activator of RhoGEF and GTPase)
- ALDH9A1 (aldehyde dehydrogenase 9 family member A1)
- ALDOA (aldolase, fructose-bisphosphate A)
- ANKRD12 (ankyrin repeat domain 12)
- ASAP2 (ArfGAP with SH3 domain, ankyrin repeat and PH domain 2)
- ATP6V0E1 (ATPase H+ transporting V0 subunit e1)
- AVEN (apoptosis and caspase activation inhibitor)
- BCL2L1 (BCL2 like 1)
- BORA (BORA aurora kinase A activator)
- CADM3 (cell adhesion molecule 3)
- CASP3 (caspase 3)
- CCL17 (C-C motif chemokine ligand 17)
- CCND2 (cyclin D2)
- CCR6 (C-C motif chemokine receptor 6)
- CDHR1 (cadherin related family member 1)
- CEBPZ (CCAAT enhancer binding protein zeta)
- CLCN7 (Cl-/H+ antiporter 7)
- CLEC1B (C-type lectin domain family 1 member B)
- CSGALNACT2 (chondroitin sulfate N-acetylgalactosaminyltransferase 2)
- CSTF1 (cleavage stimulation factor subunit 1)
- CYP39A1 (cytochrome P450 family 39 subfamily A member 1)
- DPYD (dihydropyrimidine dehydrogenase)
- DSG2 (desmoglein 2)
- EIF3D (eukaryotic translation initiation factor 3 subunit D)
- EIF5A2 (eukaryotic translation initiation factor 5A2)
- ELK1 (ETS transcription factor ELK1)
- FZD9 (frizzled class receptor 9)
- GYS1 (glycogen synthase 1)
- HBS1L (HBS1 like translational GTPase)
- HNRNPH2 (heterogeneous nuclear ribonucleoprotein H2)
- KLHL26 (kelch like family member 26)
- KNG1 (kininogen 1)
- NUP93 (nucleoporin 93)
- OXA1L (OXA1L mitochondrial inner membrane insertase)
- PRB1 (proline rich protein BstNI subfamily 1)
- PROM1 (prominin 1)
- RAB31 (RAB31, member RAS oncogene family)
- SATB1 (SATB homeobox 1)
- TAF4 (TATA-box binding protein associated factor 4)
- TBC1D9B (TBC1 domain family member 9B)
- TCF12 (transcription factor 12)
- TIMM17B (translocase of inner mitochondrial membrane 17B)
- UBE2L6 (ubiquitin conjugating enzyme E2 L6)
